BRD-K05804044_AZ-628_HCC515_24_h_10_um
Homo sapiens, Harmonizome dataset LINCS L1000 CMAP Signatures of Differentially Expressed Genes for Small Molecules

Set type: small molecule perturbation
Association: gene-small molecule associations by differential expression of gene following small molecule perturbation
Measurement: gene expression by L1000 assay

Increased expression (74):
1060P11.3, ABAT, ABHD4, AKR1C3, AMACR, ARL3, ARMCX2, CALD1, CAPN1, CCDC92, CEBPD, CFB, CLIC5, CRIM1, CTDSPL, CTNNA1, CTSD, CYB5A, CYP4B1, DEFB1, DHCR24, EMP2, ERBB2, FGA, FGFR4,
FHL1, FOLR1, FSTL1, FXYD2, GJA1, GLS, GRAMD1C, GSTA1, HBB, HMOX1, HSPB1, HTATIP2, KLF6, KRT23, LCN2, MAGED1, MAGED2, NDRG3, OPTN, P4HTM, PAPSS2, PBX1, PDZK1, PDZK1IP1, PHACTR2,
PNMA1, PXDN, QPCT, REEP1, RGS1, RHOBTB3, SCD, SCNN1A, SEL1L3, SLC26A2, SLPI, SPINT1, SRGN, TALDO1, TCTA, TNS1, TPM2, TSPAN12, TSPAN13, TTC39A, UBE3B, VAT1, XYLT1, YPEL5

Decreased expression (70):
- SFRP1 (secreted frizzled related protein 1)
- TNC (tenascin C)
- NR2F6 (nuclear receptor subfamily 2 group F member 6)
- CD24 (CD24 molecule)
- CRABP1 (cellular retinoic acid binding protein 1)
- NFIB (nuclear factor I B)
- SHB (SH2 domain containing adaptor protein B)
- FOSL1 (FOS like 1, AP-1 transcription factor subunit)
- SOX9 (SRY-box transcription factor 9)
- HMGB2 (high mobility group box 2)
- NMU (neuromedin U)
- GAL (galanin and GMAP prepropeptide)
- SLCO4A1 (solute carrier organic anion transporter family member 4A1)
- IL13RA2 (interleukin 13 receptor subunit alpha 2)
- SLC16A1 (solute carrier family 16 member 1)
- MT1HL1 (metallothionein 1H like 1)
- PLAUR (plasminogen activator, urokinase receptor)
- ADORA2B (adenosine A2b receptor)
- NIBAN1 (niban apoptosis regulator 1)
- IL1R2 (interleukin 1 receptor type 2)
- ANP32E (acidic nuclear phosphoprotein 32 family member E)
- STX1A (syntaxin 1A)
- GEM (GTP binding protein overexpressed in skeletal muscle)
- COCH (cochlin)
- RAD51C (RAD51 paralog C)
- NMB (neuromedin B)
- CRYBG1 (crystallin beta-gamma domain containing 1)
- CHIC2 (cysteine rich hydrophobic domain 2)
- DKK1 (dickkopf Wnt signaling pathway inhibitor 1)
- IL1RN (interleukin 1 receptor antagonist)
- CTSH (cathepsin H)
- MT1E (metallothionein 1E)
- CDK4 (cyclin dependent kinase 4)
- NES (nestin)
- SLC16A3 (solute carrier family 16 member 3)
- ARL4C (ARF like GTPase 4C)
- PDLIM4 (PDZ and LIM domain 4)
- CXCL3 (C-X-C motif chemokine ligand 3)
- CDC20 (cell division cycle 20)
- SLC5A6 (solute carrier family 5 member 6)
- TMEM158 (transmembrane protein 158)
- KIF14 (kinesin family member 14)
- VCAN (versican)
- EGR2 (early growth response 2)
- MT1G (metallothionein 1G)
- HSPA6 (heat shock protein family A (Hsp70) member 6)
- FABP5 (fatty acid binding protein 5)
- SLC43A3 (solute carrier family 43 member 3)
- PHLDA1 (pleckstrin homology like domain family A member 1)
- SPRY2 (sprouty RTK signaling antagonist 2)
- PHLDA2 (pleckstrin homology like domain family A member 2)
- MYC (MYC proto-oncogene, bHLH transcription factor)
- APOBEC3B (apolipoprotein B mRNA editing enzyme catalytic subunit 3B)
- TWIST1 (twist family bHLH transcription factor 1)
- CCL2 (C-C motif chemokine ligand 2)
- PRSS2 (serine protease 2)
- RAMP1 (receptor activity modifying protein 1)
- IER3 (immediate early response 3)
- RAB20 (RAB20, member RAS oncogene family)
- EZH2 (enhancer of zeste 2 polycomb repressive complex 2 subunit)
- DUSP6 (dual specificity phosphatase 6)
- GPM6B (glycoprotein M6B)
- HBEGF (heparin binding EGF like growth factor)
- UPP1 (uridine phosphorylase 1)
- DUSP7 (dual specificity phosphatase 7)
- NETO2 (neuropilin and tolloid like 2)
- HK2 (hexokinase 2)
- TBX3 (T-box transcription factor 3)
- BAG3 (BAG cochaperone 3)
- EXOSC4 (exosome component 4)
